Gene list: TRIM27
Species: Homo sapiens
Database: Harmonizome dataset LINCS L1000 CMAP CRISPR Knockout Consensus Signatures
Description: tripartite motif containing 27. This gene encodes a member of the tripartite motif (TRIM) family. The TRIM motif includes three zinc-binding domains, a RING, a B-box type 1 and a B-box type 2, and a coiled-coil region. This protein localizes to the nuclear matrix. It interacts with the enhancer of polycomb protein and represses gene transcription. It is also thought to be involved in the differentiation of male germ cells. Fusion of the N-terminus of this protein with the truncated C-terminus of the RET gene product has been shown to result in production of the ret transforming protein. [provided by RefSeq, Jul 2008] (NCBI Entrez Gene Database, 5987)
Link: https://ncbi.nlm.nih.gov/gene/5987
Set type: gene perturbation
Association: gene-gene associations by differential expression of gene A following perturbation of gene B
Measurement: gene expression by L1000 assay

Increased expression (250):
RNPS1, MAP7, SIRT3, KRT20, NVL, DACH1, EMX2, LAMP5, TXNDC9, NKX2-1, AUTS2, DNAJC12, HEATR1, PUF60, THBS1, CEACAM5, NETO2, SLC26A3, SCNN1A, SYT1, CHKB, CLCA1, LEFTY1, UGT2B17, TYRP1,
BCL11A, MUC2, ECPAS, OXA1L, SPINK4, KBTBD11, SMAD3, PAPSS2, L1TD1, PAEP, CIT, SLC12A2, SLC34A2, AOC1, TTC39A, SLIT1, DLK1, GUSBP3, NPIPB3, SERPINB6, NOX1, CXCL14, SPRED2, COG7, CRK,
CHEK1, PBX3, CLEC11A, SPOCK1, FGF9, HMGB3, SATB2, XPO7, ZG16, TFAP2C, PRUNE2, GPA33, CRIP1, ABCB1, QRSL1, RAB11FIP1, PDCD4, STMN2, PDIA6, GAS6, LRRC19, CEMIP, ARMCX2, ADCY9, ESR1,
TUFT1, MS4A12, SI, YWHAE, MEX3D, ZW10, CLDN3, MALL, FABP1, SKIC8, APLP2, SOSTDC1, DDX10, ZNF160, GAL, NEDD9, AXL, ADGRG6, UBA1, NDRG4, GAB2, KAT6A, ANKRD11, EPHB2, AFF1,
LAPTM4B, HEPH, BMERB1, ACAT1, DEPTOR, PLCB4, ECI2, FBL, MRPS2, FBN2, RET, RFNG, HSD11B2, LIG1, HOXC10, PRSS8, ZNF721, CACNB2, CRABP1, NPTX2, ATP8B1, ENO1, BLMH, SPRY4, CST6,
CD9, PRPF8, ATXN3, SFPQ, ARHGEF10, RSL1D1, RFTN1, GPX7, GPSM2, DEFA5, AGO2, CTBP2, GARRE1, GTF2H3, IGLL1, XIC, GATA6, UBXN7, FGFR1, RCAN1, CNOT3, SNHG14, RPH3AL, IRX5, LOC283683,
GPC4, TSC22D2, EIF3K, GDI2, CHAC1, DIRAS3, PODXL, CHRNA3, TACC1, CDH17, CAST, NXPE4, ASRGL1, CHGB, C14orf132, OLFML2A, SMC1A, ANKS1B, GNAL, CDYL, ARHGAP44, CDC25A, EIF4A3, FNBP1L, CLCA4,
TFF3, UNC13B, SLC1A5, NR5A1, CDHR1, SEMA5A, MYH10, MKNK2, KCNN2, NAT10, LDOC1, HSF1, LXN, TGFBR3, FZD5, KIF3B, IFITM1, TMPRSS2, PLIN3, NDNF, PABPC4, PRR5L, GSE1, KLF6, TAC1,
CYP27B1, CH25H, VDAC1, FAR2, ECM1, GOLPH3L, ZFP36L2, DEFA6, LIMCH1, GCG, NPY, EEF1D, PDE2A, ATP10B, LITAF, RUBCNL, CDC42EP3, PRKD2, UQCRC2, SPATA7, UBE2I, HIVEP2, THOC2, CLIC5, GPR88,
ZSCAN16, MTCL1, MXRA7, GPM6A, SEL1L3, DSTYK, ACTN4, PELI1, GSPT1, NOTCH2NLA, DDR2, MBOAT7, NTHL1, HIP1, PDGFD, ARHGAP17, VEZF1, THY1, PMEL, SCNN1B, MICAL3, CGA, TTC19, FAM13A, GREB1

Decreased expression (249):
LTF, CSTA, LYZ, S100A8, S100P, SERPINA1, CHI3L1, AKR1C3, G0S2, S100A9, FABP4, F5, ALOX5, F3, IL1RN, CLEC7A, POSTN, NIBAN1, CYP1B1, C3, CP, AKR1C2, GLUL, ORM1, C1S,
LCN2, MMP7, TM4SF4, TCN1, NPL, GATM, SERPINF1, SERPINA3, APOB, CCL20, TBC1D9, S100A12, CFB, MAGEA3, AZGP1, PLBD1, AQP9, ALB, IQGAP2, SLPI, TACSTD2, IGFBP1, MAFB, AKR1C1, KYNU,
ANXA10, ALDH1A1, CCR1, KRT17, SLC25A46, SRGN, AKR1B10, LPAR6, IL32, CSRP3, LY96, SNAI2, CFI, SERPINB5, CCL19, CPVL, COL6A3, ALDH3A1, MSMB, MNDA, ITGAM, C1R, COL1A2, CD36, C5AR1,
PCNA, ADH1B, SNX10, CAMP, FPR1, GPX3, STEAP1, CHST2, LGALS2, H1-2, CFH, ANPEP, CHI3L2, AHSG, CST3, CTSH, CAV2, CD163, CSF2RB, GPNMB, CYP2E1, FXYD3, POLR2D, CXCL10, FGR,
VNN1, MGP, ANXA4, GBA1LP, PSCA, ACSL1, KRT19, TNFAIP2, CA2, NCK1, TSPAN8, AMBP, KRT14, NCF2, LUM, COL15A1, FGA, APOH, GABRP, COL3A1, DCN, S100A4, CD300A, MMP9, ITIH2,
KRT5, C4BPA, RIN2, LEPR, DMD, DEFA4, CD14, ABHD3, AHR, PERP, HHEX, MS4A4A, FGG, H2AC6, POLE2, COL6A2, ARG1, SAMSN1, DYNLT1, IFI16, BIRC3, CD53, CYBB, FGB, NUPR1,
SOX9, BCL2A1, SLC7A7, AADAC, MYRF, CD52, CLDN1, PLIN1, ELOVL2, GTPBP8, CHRDL1, TYROBP, TRIM29, GPC3, CXCL8, FCGR3B, S100B, TFRC, GSAP, CFHR2, APOA2, FGFR3, CYP4F3, SUB1, LST1,
TSPO, UGT2B28, SOD2, CYP27A1, CFD, ASPN, BMAL2, CPB2, IGSF6, FUCA1, C1QB, C4BPB, CASP8, GZMA, WTAP, VNN2, EPAS1, H2BC12, SELENOP, TMEM176B, HACD3, GBP1, IL2RB, TRAF4, FCER1G,
ARHGDIB, C1QA, KRT13, CDO1, RARRES1, PLTP, TYMP, A2M, PPIC, ADH1A, F13A1, CXCL13, CXCL9, TMEM176A, PLOD2, SCD5, PLEK, SERPINA4, APOC3, APOA1, ITIH3, TMT1A, HLA-DPA1, DNAJA3, VWF,
CD58, P2RY13, MAGEA4, SERPINE2, HLA-DMB, IRAK3, TMBIM1, CSGALNACT1, MS4A6A, FMO3, TLR1, SPARCL1, SERPINC1, ANXA3, KLF5, IFI27, CAV1, FYB1, MRPL34, PDLIM3, CYP1A1, GPX2, GZMB, DHRS2
